# Econazole-334 mg/kg in Corn Oil-Rat-Liver-3d

Organism: Rattus norvegicus
Source: Enrichr library DrugMatrix
Set type: genes differentially expressed in rat or human cells and tissues after a compound
Resource: https://ntp.niehs.nih.gov/drugmatrix/

Up-regulated or higher (287):
Lyplal1, Serpina10, Ddc, Rps20, Trnt1, Pgam1, Cisd1, Prdx2, Hacl1, Atp5mc1, Dapk1, Rbbp7, Psmd2, Psma5, Anapc2, Arg1, Sert1, Rps15, Eif3g, Esd, Rex1bd, RGD1561181, Pkd2, Haao, Ran,
Arl1, Trappc6a, Gsta2, Serpini2, Rps11, Jade1, Asic3, Tacr1, Rpl10a, Churc1, Kcnt1, Ubqln1, Psma6, Dusp2, Rrp7a, Eif2s1, Rps3a, Sod1, Stbd1, Nupr1, Manba, Pgrmc1, Timm13, Bola1, Rnf10,
Wdr45, Dhdds, Akr1c14, Psmc5, Ccdc47, Tbce, Rpl39, Sult1b1, Ube2b, Tusc3, Mrps5, Eif2s2, Bcap31, Comtd1, Ppp4r3a, Hprt1, Pnpla2, Rbis, Acsm2, Cyb5a, Jagn1, Marchf6, S100b, Psma1, Chchd6,
Apoc1, Cops4, Fth1, Cpt1a, Rbm25l1, Sars1, Psmb7, Uox, Kcna2, Apoa1, Nudt7, Hspe1, Psmd5, Nme2, Cavin3, Acaa1b, Atp5f1c, Orm1, Copa, Abcb6, Slc7a12, Sod2, C8b, Araf, Ccng1,
Slc3a2, Dpp4, Nit1, Acsl4, Prps1, Slc22a18, Glyatl2, Capn15, Tmem126a, Hspa8, Psma4, Alas1, Psme4, Epcam, Prdx1, Usp2, Mgat3, Timm17a, Fabp2, Hibch, Gstt3, Tpsb2, Psmd11, Fam98a, Usp5,
Chst10, P2rx2, Slc7a7, Rab11a, Sumf2, Vdac3, Fkbp1a, Echs1, Ciapin1, Auh, Nedd8, Ndufa5, Tmem205, Puf60, Hmga2, Cyp1a2, Tnf, Mrps31, Use1, Hadhb, Adra1b, Clu, Grpel1, Lgals8, Cyp3a18,
Cxcl9, Bola3, Mrfap1, Gadd45a, Nap1l1, RGD1564906, Psmd13, Spcs3, Cox14, Eci3, Rpl18, Ube2l6, Arf4, Katnbl1, Cmbl, Aox1, Psmb3, Ppcs, Hmgn3, Adora3, Cstb, Gpha2, Psmc1, Gstm1, Gsta3, Ugdh,
Ppm1f, Gsr, Emc3, Pbld1, Creg1, Dph3, Psme1, Ndufaf8, Akr1a1, Tln2, Sar1b, Nsa2, Ddx24, Ube2f, Zwint, Pitrm1, Grin2c, Ctsl, Mrpl17, Papss1, Afg3l2, Nsmce1, Ebpl, Hmox1, Atp6v1c1,
Plau, Npm1, Psmc2, Atp5po, Rps17, Cox17, Snrpel1, Faap24, Cox19, Mrnip, UGT1A6, Usp14, Psmb2, Perp, Tprg1l, Rheb, C1qbp, Spon2, Lactb2, Eef2, Psmd9, Smad5, Acadl, Ugt2b15, LOC302085,
Ephx1, Prpsap2, Akr1d1, Hspb8, Rai14, Gdf15, Psme2, Gatad2b, Cidea, Ibsp, Psmb4, Me1, Abcb11, Lrpprc, RGD1565157, Reep6, Psmc4, Atp5pb, Pold4, Rab5if, Banf1, Psma2, Ptpn7, Abcc3, Atp6ap2,
Uso1, Acaa2, Psmd6, Tmem134, Ca5a, Rps6, Vps29, Copb2, Psmd3, Mat1a, Hsd3b7, Dhrs1, Ghdc, Zeb1, Nqo1, Ifrd1, Txn1, Vom2r40, Kmt2b, Ap2m1, Timm10b, Psmd4, Cyp1a1, Odc1, Rexo2,
Smim14, Gpx2, Ttc1, Cyp3a23-3a1, Akr7a3, Selenbp1, Pabir1, Cyp2c6, Pgap6, Dnajc15, Sub1

Down-regulated or lower (313):
Stt3b, Ei24, Rdh5, LOC685548, Atp5mc3, Serping1, Rpl12, RT1-Da, Fbp1, Pnrc1, Fasn, Mat2b, Acadm, Cox7b, C5l1, Trir, Yipf1, Rpl6, Slc22a7, Wbp1l, Cth, Copz1, Ammecr1l, Npc2, HSD3B,
Avpr1a, Fcna, Prlr, Fgb, Alcam, Lipc, Cyp2c22, Znrf1, Hhex, C2, Cebpa, Acads, Vegfa, Mtarc1, Alad, Ctsf, Carhsp1, Ehhadh, Echdc2, Nfib, Pon2, Klkb1, Mpp1, Abcc6, Retsat,
Gjb1, Fahd2a, Lias, LOC120101643, Cxxc5, Itih3, Hp, Slco2b1, Swi5, Abca8a, Prph, Ldha, Cyp2e1, Spp2, Sdhb, Itih4, Ugp2, Mcee, Pgk1, Eef1b2, Sult1a1, Stac3, Hal, Slc38a3, Coq3,
Gck, Gc, C3, Nr1h4, Mgat4b, Tsc22d1, Tyrobp, Ivd, Lamtor2, Fabp1, Ndufa3, Igfbp3, Lypla1, SULT1C1, C1qa, Tm4sf4, Slc2a2, Ankrd13c, Cpb2, Tmed7, Serpina3n, LOC100910973, Isca2, Ppp1r3c, Secisbp2l,
Rida, Grhpr, Nrep, Nit2, Oaf, Tst, Egfr, Aadat, Vtn, Klf9, C9, Csrp1, Mrpl16, Cox5a, Uqcrh, Gclc, Ldhal1, Gucy1b2, Anapc11, Asgr1, Lcat, Nme3, Apoa2, Rpl29, Pld2,
Aldh3a2, Pigr, Acly, Lman1, Selenow, Csad, G0s2, Tmem150a, Serpina3m, Vps51, Abi1, Hpn, Mpc1, Osgin1, Pah, Cyp17a1, Acy1, Slc25a30, Serpind1, Khk, Mpst, Fmo1, Aadac, Azgp1, Cp,
Wfdc2, Crym, Plg, Rcbtb2, F10, Cdc42, Pdia3, Tars1, Slc25a25, Fabp7, Zfp36l1, Ahcy, Pck1, Tubb4b, Stmn1, Tagln2, Rps19, Cbs, Acadvl, Dio1, Creld2, Nipsnap1, Nr1h3, Fetub, Ang,
Map2k5, Abat, Rpl23, Msrb1, Selenop, Hspa5, Ctdsp1, Ypel3, Plpp3, C13h1orf115, Mterf4, Lrp1, Cideb, Tram1, Uqcrc2, Vkorc1, Gamt, Slc10a1, Glod5, Tmem14c, Pmvk, Ctsc, Fmo5, Apoa5, Gprc5c,
Gbe1, Hspb3, Adipor2, Slc6a13, Arhgef19, Prodh1, Lamtor4, Icam1, Pdia4, Htra1, Ddx6, Ca3, Dctn5, Cxcl12, Nt5e, Fads2, Sdf2l1, C4bpb, Erp29, Sigmar1, Tuba1b, Irf2bpl, Gckr, Prodh2, Scarb1,
Kynu, Slc16a1, Prelid1, Rbp1, Nfe2l2, Rcl1, Cdc50a, Otc, Etfb, Tmem256, Apoe, Serpina11, Rpsa, Hacd2, Mpnd, Serpina3c, Hnrnpm, Atp5f1a, C1qb, C4bpa, Psmb10, Cops9, Hsd17b6, Hsd17b10, Cyp2c11,
Cyp4f6, C1qc, Fcgrt, Acp2, Mtarc2, Ndufv2, Adtrp, Plaat3, H1f0, Nlgn2, Cdo1, Agpat2, Tgm2, Decr1, Pgrmc2, Ppdpf, Cpn1, Slc27a2, Pttg1ip, Nsdhl, Col18a1, Laptm4b, Macrod1, Ces1e, Alb,
Fbxo9, Cd74, Acsl1, Arap1, Gnmt, Os9, Mrpl27, Sult2a1, Acta2, Mxd4, Baat, Rpl32, Pdia5, Myh9, Cd302, Slc66a2, Rarres2, Prdx4, Masp2, Dexi, Stard10, Glul, Adh1c, Rnase4, Ccl6,
Hao2, Apcs, Dcxr, Mrpl18, Phb2, Pemt, Mbl1, Lhpp, G6pc1, Srd5a1, Tmt1a, Dgat2, Coq9
